Organism: Homo sapiens
Source: Harmonizome dataset NIBR DRUG-seq U2OS MoA Box Gene Expression Profiles
Set type: drug perturbation
Association: gene-drug perturbation associations by differential expression of gene following drug perturbation
Measurement: gene expression by RNA-seq

Increased expression (2):
TNNT1, SERF2

Decreased expression (1):
- JPT1 (Jupiter microtubule associated homolog 1)

Set: AE-95-ZK81_10uM
Dose=10uM, Domperidone, Dopamine Receptor Antagonists targeting DRD2, DRD3 (Novartis, 3151)
Link: https://pubchem.ncbi.nlm.nih.gov/compound/3151
